Gene list: CPC013 SKB 24H-BRD-A90643929-10.0
Species: Homo sapiens
Database: Enrichr library LINCS L1000 Chem Pert
Set type: genes differentially expressed after treatment with a drug or compound
Resource: https://clue.io/

Up-regulated or higher (94):
AGA HNRNPD CACYBP GGTLC1 KDSR ARIH1 ALG8 AMZ2 CEP76 CLSPN BCLAF1 PRY FHL5 NUDT2 CAD DCTN5 ARHGEF3 ZNF816 CNPPD1 NOP14-AS1 ATXN2L GART HEXB KAZN CNOT1
ALMS1 CORO1A SND1-IT1 CLEC11A PCM1 CNOT7 ALDH1L1 CARD8 DPT CDK13 PYY CCL25 CD58 ZNF813 ZNF814 ADH5 AP2B1 AIRIM CENPN TMEM50A KRT5 ACOX1 GALNT3 GTPBP8 MVB12B
DGCR8 QPCTL FGFR2 APOOL APOE BICD2 PTK2B GGT1 PTPRF PGGT1B HRAS CHI3L1 ASF1B ATF5 ASB6 CCNI C5 CLEC10A EPRS1 SLC39A4 ARMC8 BCL2L13 TIMP3 TOX4 ESR1
ARMC6 FMO3 DTL GRIN1 STAC HGD OR7A5 DYRK2 HLF GP9 GOLGA3 CYP2J2 KCND3 DGCR6L AVIL B4GALNT1 DNASE1L2 AKAP13 CLDND1

Down-regulated or lower (29):
- ADO (2-aminoethanethiol dioxygenase)
- AP3S2 (adaptor related protein complex 3 subunit sigma 2)
- AP4E1 (adaptor related protein complex 4 subunit epsilon 1)
- APEH (acylaminoacyl-peptide hydrolase)
- ARHGAP33 (Rho GTPase activating protein 33)
- ATF4 (activating transcription factor 4)
- ATG4A (autophagy related 4A cysteine peptidase)
- ATP5F1D (ATP synthase F1 subunit delta)
- ATP5MJ (ATP synthase membrane subunit j)
- AURKA (aurora kinase A)
- CACNA1I (calcium voltage-gated channel subunit alpha1 I)
- CCDC25 (coiled-coil domain containing 25)
- CCDC40 (coiled-coil domain 40 molecular ruler complex subunit)
- CDH6 (cadherin 6)
- CDK10 (cyclin dependent kinase 10)
- COPE (coat protein complex I subunit epsilon)
- CRYZ (crystallin zeta)
- CYP2A7 (cytochrome P450 family 2 subfamily A member 7)
- DENND2D (DENN domain containing 2D)
- GAPDH (glyceraldehyde-3-phosphate dehydrogenase)
- HBB (hemoglobin subunit beta)
- HDGFL3 (HDGF like 3)
- HGD (homogentisate 1,2-dioxygenase)
- ITCH (itchy E3 ubiquitin protein ligase)
- LHFPL6 (LHFPL tetraspan subfamily member 6)
- LILRB2 (leukocyte immunoglobulin like receptor B2)
- NALF2 (NALCN channel auxiliary factor 2)
- NCKAP1 (NCK associated protein 1)
- TESK1 (testis associated actin remodelling kinase 1)
